Organism: Homo sapiens
Source: Enrichr library LINCS L1000 Chem Pert
Set type: genes differentially expressed after treatment with a drug or compound
Resource: https://clue.io/

Up-regulated or higher (108):
AHNAK, AHNAK2, AMDHD2, AMIGO2, BHLHE41, BNIP3L, BTG1, CAMLG, CCNB1IP1, CCNG1, CCNG2, CD55, CD7, CDH13, CDKN1C, CSNK2A2, DEPTOR, DGLUCY, DNAJB2, DUSP4, EIF2S3, EIF4B, ELOVL4, ETHE1, FOSB,
FOXN3, GALC, GATAD1, GLS, GOLGA8A, GOLGA8B, GOLGA8H, GPR137B, H2AC25, H2AC6, HBP1, HDAC5, HEXA, HLA-E, HSD17B11, IFITM1, IGBP1, IMPDH2, IRS2, ITGA6, KCNMA1, KCNN4, KLF6, KLF9, KLHL21,
KLHL24, KYNU, LAMC2, LETMD1, LGALS3, LGALS8, MAF, MAFF, MEF2C, MNT, MTMR11, MXI1, NPC1, NPEPL1, NPIPA1, NT5E, OPTN, ORAI3, OSBPL1A, PDGFC, PGLS, PIK3IP1, PLAU, PNRC1, POLR1D,
PPP1R15A, PSAP, PTGES, QPCT, RAB31, RAB32, RELB, RGS10, RSRP1, SAMD4A, SEMA3C, SERPINA1, SERPINE1, SLC25A6, SLC6A15, SNHG32, SPON1, SRPX, STK10, STX1A, TBCA, TIMP1, TIPARP, TMEM135, TPP1,
TSC22D3, TSPAN31, TXNIP, VAT1, VDAC1, WDR45, YPEL5, ZNF277

Down-regulated or lower (181):
ANP32E, ANXA6, ASF1B, ASPM, ATAD2, AURKA, AURKB, BIRC5, BLM, BLNK, BRCA1, BUB1, C4BPA, CA2, CALML3, CCNA2, CCNB2, CCND1, CCND3, CCP110, CD24, CDC20, CDC25A, CDC6, CDC7,
CDCA3, CDCA8, CDH1, CDK1, CDK2, CDKN3, CEACAM1, CENPA, CENPF, CENPN, CENPU, CEP55, CHAF1A, CHEK2, CHORDC1, CIT, CKS1B, CSRP2, CXCL14, DBF4, DHFR, DLGAP5, DNAJC9, DONSON, DSCC1,
DTL, E2F8, ECT2, EIF4EBP1, ESPL1, EXO1, EZH2, FABP5, FANCI, FBXO5, FEN1, FGFR4, FOXM1, GCLM, GINS1, GINS2, GINS3, GINS4, GPX2, GSTM3, GTSE1, HAT1, HELLS, HJURP, HMMR,
IGFBP5, IGHM, IGL, KIF11, KIF14, KIF15, KIF18B, KIF20A, KIF23, KIF4A, KIFC1, KPNA2, KRT5, LBR, LIG1, LMNB1, LSM5, MAD2L1, MCAM, MCM10, MCM3, MCM4, MCM5, MCM6, MELK,
MKI67, MYBL1, MYBL2, MYCBP, NAT1, NCAPD3, NCAPG, NCAPG2, NCAPH, NDC80, NEIL3, NEK2, NES, NUDT1, NUSAP1, OIP5, ORC6, PBK, PCLAF, PHGDH, PIMREG, PLAC8, PLK1, PLK4, POLA2,
POLE2, POLR3K, PPP1R3C, PRC1, PRPF4, PSAT1, PSMC3IP, PTTG1, RACGAP1, RAD51, RAD51AP1, RAD51C, RAD54B, RFC2, RFC3, RFC4, RFC5, RNASEH2A, RPA3, RRM1, RRM2, SDC2, SDF2L1, SERPINA3, SHCBP1,
SKP2, SMC2, SMC4, SNRNP25, SPAG5, SPC25, SPDL1, SPRR3, STIL, TACC3, TCL1A, TIMELESS, TK1, TMEM14A, TMPO, TOP2A, TPD52, TPX2, TRIP13, TSPAN13, TTK, TUBG1, TYMS, UBE2C, USP1,
VRK1, WDHD1, XBP1, YKT6, ZWILCH, ZWINT

Gene list: LJP005 A549 24H-NVP-BEZ235-10
